Set: Genes Enriched In Microglia Vs Astrocytes Or Oligodendrocytes PMID23954174
Species: Homo sapiens
Database: Enrichr library HDSigDB Human 2021
Study: PMID:23954174
Set type: gene signatures collected for Huntington's disease research
Resource: https://www.hdinhd.org/

Genes (1103):
CCDC93, CTSA, MTCL2, GPSM3, ARHGAP4, WHRN, ARHGEF6, HLA-DRB1, CBARP, CTTNBP2NL, MTERF1, HLA-DQB2, LILRA1, SLC29A3, MCFD2, GRAP, LARGE1, USP12, RPL23A, SIPA1L1, HLA-DOA, TSPAN4, TRIT1, GRK2, ITPKC,
COMTD1, PAFAH1B3, SIPA1, ASCC2, SYNGR2, BBC3, SLC7A7, LILRB2, NCF1B, PRKCB, TRAPPC14, CREG1, MYO1F, CCR7, ORAI2, RASA4B, SLC16A3, RILPL1, SLCO4A1, ACCS, TNFRSF11A, NRM, DNAAF3, GOLGA7B, DTX3L,
PDGFB, PLOD3, WAS, PTPN1, FLI1, RUMY4, RPL36AL, TNFRSF1B, ZNRF2, UBTD1, SLC46A3, MAML3, MYADML2, C1QA, BCL2A1, GUSB, PLEKHO1, NRBF2, GABPB1, DGKD, ECE2, ATF1, ITGB2, TNFSF9, LMO2,
PYCARD, SNCAIP, CITED2, HEXA, CUX1, CD14, OSTF1, NANS, SYK, TNFRSF21, PTPRO, LGALS9C, SKAP2, GP9, SH2B3, FCGR3B, PIM1, GPR160, RPS19, CRYL1, CCDC86, MCM3, H3-5, SAMSN1, DAPP1,
EHBP1L1, PLA2G15, NTPCR, ATMIN, CD80, PLCL2, IL10RA, ATF3, GPR132, CEP68, PGD, HCAR2, INCENP, MAN2B2, TTF2, JAK3, RPS28, HTRA2, F13A1, F11R, CFH, CCL4, GNS, LILRB1, NFKB1,
CD37, PDE3B, SH3TC1, H3C14, SOX4, SLC25A25, RTN1, RASAL3, PTPRC, NFKBIA, CAPZA2, GMFG, GALNT10, IFNAR2, RAB11FIP5, ARID3A, NINJ1, CYB561A3, CLEC10A, TTC7A, NFKBIE, RPLP1, CCND1, ITGA9, SLC40A1,
CHSY1, CCL4L1, DGLUCY, HCST, RPS7, PARP10, LY86, TNNI2, FAM111A, TBPL1, CTC1, PLAU, RGL2, HFE, MIDEAS, TNFRSF12A, FBLIM1, PLXDC2, SLC16A6, FBXW4, BCOR, SCN1B, GIMAP6, SH3BP1, SRGAP2,
B3GNT2, PARP1, P3H2, SLC5A10, RPLP0P6, RRAGC, PTPN6, IL16, NPL, ZNF652, SGPL1, YWHAH, TRPV2, NFKBIZ, PLEK, FCRL2, PMAIP1, BIRC3, COMMD8, RAB8B, PROS1, PIK3CG, ZFHX3, CLIC1, CAPZB,
UAP1L1, BMF, HIF1A, SLCO2B1, CD52, EIF4E2, GEM, MPI, PABPC1, NCKAP1L, NUAK2, TRIM14, EIF4B, OTULIN, PPT1, SMAGP, TEP1, POC1B, PFKFB3, SLC9A7, CD83, PLAUR, PARP9, GRAPL, FCGR1BP,
PECR, ALDH16A1, MEF2C, KLHL6, SLC29A1, LCP1, PDK1, CCL23, RPL5, VPS9D1, TFE3, PKN1, DUOXA1, DOCK8, IER3, KLF10, ADORA3, CST7, ENGASE, SLC38A1, MAN1C1, CASP4, SH2D3C, MYH9, MYLIP,
GALK2, TMEM268, IGBP1C, RGS1, LHFPL2, TBXAS1, EBI3, SLC35H1, CD79B, HPS4, PRKCD, ITGAM, TLN2, WDR81, CRYBB1, CCL5, HK3, RPTOR, PYHIN1, ADAP2, PHKA2, SOWAHC, CEBPB, LBX2, NHP2,
LRBA, PLEKHA2, GXYLT2, H3-3A, EBF3, NFE2L2, ECSCR, TGM2, MARCKSL1, NFKBID, EPHA2, EPB41L2, LIMD2, LRCH1, GNGT2, ARHGAP22, RREB1, VPS37B, TMEM86A, CRACR2B, CD68, ABHD12, GALNT12, RASSF5, DOCK11,
TIPE2, IFI27L1, RPL12, TMEM35B, EIF4EBP1, CTSV, TOP3A, SDCBP, DOCK2, KCNK6, CASP1, IL4I1, CD274, EBF1, TGS1, PTAFR, CCDC88B, KDM2B, ATP6V1C1, CTSL, CCR5, CCL24, BCL3, SNX5, LST1,
CCL7, MLPH, GADD45B, VRK2, LMNB1, CORO1A, RAB32, RAPGEF6, HLA-DQA2, BLNK, HAVCR2, FAM167B, PHYHD1, PPFIA4, RAC2, KCTD20, IRF1, NUS1, RNF150, H3C13, FAM110A, TNFRSF1A, GNL3, ARHGAP45, PIK3CB,
TYROBP, IGBP1, UBASH3B, IFI30, DCTPP1, ARPC4, MS4A6E, LRWD1, RPS3A, CMTM6, TMEM273, TMEM141, DUSP2, LILRA6, CLEC6A, ATP8A2, EVL, MBNL1, MYL2, RPS29, RGL1, PRXL2B, RNF128, ARRDC4, CXCL10,
TMEM131L, FEZ2, INIP, WASF2, AKNA, PIEZO1, ACSL4, POU2F2, MARCKS, TMEM37, CDK5R1, TLR4, PLCG2, ENC1, ZNF513, CYTH4, PSMB8, MFSD1, ARAP3, MAF, BASP1, EGR2, IER2, APOBR, SENP2,
LAIR2, LAT2, ENTPD1, SLFN13, LPIN2, LRCH4, PLD3, CEBPD, ST3GAL6, UNC93B1, FOLR2, NAGLU, PLA2G4A, COL27A1, STX2, RUMY3, PANX1, CAPN3, MS4A6A, FAM117B, MYO7A, LY96, PHF11, CD300C, JUND,
SLFN12, LTC4S, GIMAP1, TAGAP, CMTM2, TAPBP, SKIL, HLA-DRB5, SP140L, ABCA9, AAGAB, ARRB2, RBM47, CNOT8, CDT1, NCF1C, C5AR2, RNF149, STING1, CD33, VIPR1, GTF2H2, NPC2, ACADS, RPS27,
S100A9, MKNK1, PON3, P2RX7, UBE2J1, BANK1, SLAMF9, PIK3R5, AIF1, ARRDC1, ALOX5, ASAP3, ICAM1, ZNF710, ACP2, ULK2, GSPT1, GTF2H2C, TLN1, IL6R, CLEC4A, DUSP1, SRGN, MZT2A, GNA15,
SERPINF1, VAV1, IFNGR2, CSF2RB, ARHGAP25, DBNL, CLEC4C, C1QB, TSPAN33, SSH2, SLC12A6, ISOC1, SIGLEC5, CLIP1, GDF15, TLR6, RPS11, RINL, HLA-DQB1, DUSP6, MALT1, H6PD, KCTD12, SLC25A45, BIN2,
NCAPH, COLGALT1, DNAAF10, PTPN18, CGAS, TM6SF1, VCPKMT, HERC2, KLK8, MCL1, HCAR3, SNRNP35, TSPAN18, BBS9, EGR1, RP2, CD209, FCGR3A, GAL3ST4, TBC1D22A, LCP2, PFDN5, HPN, MTSS1, INPP5D,
ROGDI, IER5, P2RY6, BATF3, EEF1B2, EHMT1, NFKB2, IL1B, NBEAL2, PABPC3, ZSCAN18, LILRA2, RPS15A, BLVRB, HPCAL1, SYNGR1, NAGPA, RALB, BCO2, DMTN, TEC, ST3GAL2, CKLF, ARID3B, KCNA4,
EIF1AX, BID, ACTR2, LRRC25, HLA-DMA, P2RY13, IFI27, ARPC1B, PACSIN2, POT1, DDX31, TCIRG1, SYCP3, FAM91A1, UCP2, DAB2, CRLF2, ADCY7, TMEM229B, DENND4B, MOB3A, FKBP5, HCK, ABRACL, TSPAN32,
AMZ1, LTB, UPK1B, B2M, SP140, PTBP3, ELF1, SDF2L1, PYROXD2, HEXB, PLK3, TENT5C, GPR183, SLC2A5, SALL1, STK11IP, CSK, APOBEC1, BST2, FAU, GSDMD, LEFTY2, PLBD1, TNF, PLD4,
SAP25, TREX1, HACD4, GSG1, SUV39H2, LYN, TNFRSF17, LRRC3, NR4A1, NOLC1, STX7, FCGR2C, FES, CYFIP1, LGALS9, CSF2RA, TLR12P, EDEM1, CIB2, COTL1, HEATR1, PPP1R14B, TPT1, RNF19B, NAB2,
LPXN, CEP152, RNASET2, LGMN, PLXNB2, TOR4A, ARHGDIB, PSMB10, SPTY2D1, JADE2, FHOD1, SSR4, TGFBR1, MKNK2, PSMB9, NMT1, LAIR1, NCF2, SMAP2, SERP1, MAP3K8, ST3GAL5, TRIM27, KDM6B, RILPL2,
RGS19, DEF6, UCP3, PPM1H, ABI3, PICALM, MAPK14, SH2B2, NRP2, EHD4, SPI1, CYBA, SERPINE1, ERF, SAMHD1, CNDP2, DAGLB, MORC3, MAFK, LILRA4, RALGPS1, CLEC7A, NFYA, TRAF5, MNDA,
ASAH1, LYZ, RPL37AP8, HHEX, CLGN, HMGA1, TLR7, FOS, BTG2, TAL1, MATK, DDX21, IFI35, IL17RA, MSN, FGD2, ARHGAP30, TNFAIP3, MRC1, IFNGR1, LGALS9B, VWA5A, HERPUD1, RMI1, GMIP,
PLEKHA8, HMOX1, SELPLG, P2RY12, EIF3E, MYD88, PTP4A2, TUBB6, PPP1R15A, RCC2, GNG2, PF4, CD86, CAMK1, GOLM1, CASP5, HPRT1, B4GALT1, TLR1, ANG, RAB3IP, IL1A, RELB, RPS6KA1, IFFO1,
DOK3, HVCN1, TXNIP, OSM, RGMB, SIPA1L2, RPLP0, IRGM, IKZF1, IFI27L2, HLA-DRB4, RAP1B, ITPRIP, ZFAS1, LGALS3, TK2, ARAP1, LILRA3, CACNA1S, MFSD12, AFG2B, IRF2, GTF2H2C_2, ZYX, RRBP1,
UVRAG, RUMY1, GRN, ITPRIPL2, RPL30, EML4, MS4A7, LRRK1, SLC37A2, PNRC1, UBA7, NFAM1, SNN, ADRB2, OSGIN1, CX3CR1, SLC41A3, SH3BP2, SLFN11, ITGAX, NEK6, UGT1A6, TMPRSS3, RAB43, CTSZ,
RAB3IL1, ACOX3, DPYSL5, C5AR1, SLC15A3, MAP3K1, CYP4V2, RGS2, NRROS, FCHSD2, HPGD, STAB1, VPS18, RPL36A, CD74, TBC1D31, FOSB, JUNB, CAMK1D, TIFA, TMEM119, ZFP90, HAUS4, USP3, PKNOX1,
RABGEF1, OLFML3, AKAP13, CRADD, PARVG, LY6E, PLSCR3, LPAR6, FAM3A, MFNG, ABCC3, NFKBIB, ISYNA1, RPL37A, NCF4, MEF2A, KCNK12, HCLS1, PLXDC1, HLA-DOB, CCNL1, RUNX1, IFRD1, CDH18, NKG7,
PFN1, BTK, CEBPA, PMEPA1, CD48, CALHM2, CLINT1, GPX1, HLA-DMB, LSP1, CCDC106, HLA-DQA1, PHF23, TGFB1, TLR2, MTR, HEATR5A, MAPK6, CRYBA4, RPL28, TACC1, NEURL3, SNRPB2, FERMT3, STAT6,
PTPRE, GNG10, TMC6, OSBPL11, RGS14, TGFBR2, SLC2A6, RAP1BL, MAFB, C3AR1, FCGR1A, GCNT1, ZFP36, SASH3, LAPTM5, SLC17A9, SNX18, LYL1, CXCL16, AKIP1, HECA, RASA4, RPL39, ITGB3, NFATC1,
PER1, HLTF, TXNRD2, SIGLEC14, ZFYVE19, SRSF9, PTPRJ, RPS9, WIPF1, MAPKAPK2, MOGS, CUTALP, ITGB5, IL10RB, SCARF2, S100A8, HLA-DRB3, CCL15, SLC10A3, SLA, NAIP, SLC7A8, BAZ1A, SFMBT1, MAN2B1,
BTBD19, HK2, EMP3, CTSC, SIGLEC6, ZBTB18, MOV10, RAC3, NEURL1, PF4V1, GRB2, TBC1D9, COX6A2, TGIF1, SPINT1, ICOSLG, RAP1GDS1, PIK3R6, POLD4, CCL4L2, CAMKK2, RGS10, TPT1P8, RPL22, CASP8,
NIBAN1, E2F2, DAP, MTHFS, BEND6, MVP, MOB1A, MRPL52, CENPO, NFATC2, CMTM3, TRIB1, IRF8, SLC11A1, FCGR2A, TAPBPL, DENND1C, FKBP7, SNX20, DYNLT2B, RENBP, JPT1, RCBTB2, TYK2, CCL8,
CD300A, TNIP2, LILRB5, CSRNP1, LRRFIP1, ETV6, LEFTY1, SQOR, MED11, PTGS1, ABHD15, AGAP2, SOCS3, PTGS2, CFLAR, SEMA4D, CTPS2, RUMY2, ARHGAP9, FOLR3, RNASE4, ETV3, IL21R, STARD3, ADGRE1,
UNC13D, MAP3K14, TREM2, IGSF6, GARNL3, VASP, TPST2, CCRL2, FYB1, NUMB, PARP14, DIAPH2, HPS3, SCOC, MLXIPL, RNF2, ANXA3, RBM33, SBNO2, PDE1B, RCSD1, CYSLTR1, PLXNA4, PILRB, WDR43,
ANKRD44, SLC4A7, NUP153, LAG3, RTN4RL1, MAN1A2, HSPA1B, IRF5, ARPC3, RPS18, VSIR, B3GALNT1, ARL5C, ALG8, OAS1, DOK1, EFHD2, MPEG1, HILPDA, RPL18A, OTULINL, HPGDS, BACH1, WDFY4, VAMP8,
TWF2, MGAT4A, USF2, TRAF3IP3, MITF, NOC2L, SMAD3, DTNBP1, SLC25A37, GPR84, SUMF1, RPS12, EEF2K, MYO1G, CD53, EIF1AY, LPCAT2, PTK2B, TMEM88, SPATA13, CTSD, TENT5A, CTSH, STK10, RPLP2,
RASGEF1B, INTS6L, SLC39A4, CHST7, ACSL5, TNFSF13B, ALOX5AP, MAFF, FCGR2B, ARMC3, KHK, GPR34, ZNF791, OGFRL1, IL6, RAB20, IVNS1ABP, JUN, HDLBP, RAPGEF5, PSME1, FMNL3, SORD, HSPA1A, ELK3,
C1QC, MAP3K3, PRCP, PNPO, H3C15, RNASEL, FAM89A, NCF1, CCL2, HSPB3, SLFN12L, CAPZA1, NEK7, PLEKHA8P1, ARL5B, CBFA2T3, IL4R, SCAMP2, MZT2B, DTX4, RHBDF2, CEBPG, CLN8, BATF, CMTM7,
DYRK2, HMGB2, FCER1G
